Organism: Homo sapiens
Source: Enrichr library LINCS L1000 CRISPR KO Consensus Sigs
Set type: genes differentially expressed after knockdown, knockout, mutation or overexpression of the named gene
Resource: https://maayanlab.cloud/sigcom-lincs/#/Download

Up-regulated or higher (247):
SLC25A13, BAZ2B, FOLR1, LGALS2, SLC1A3, GRB7, F2RL1, TULP4, CTSV, KLK5, KCNS3, GJA1, GPATCH8, LYPLA1, MSRB2, VEGFC, PRG2, DEFA4, KCNK1, ST18, PLAAT3, ARNT2, SNX13, ALOX5, ENPEP,
PRKAR2B, ZBTB38, PPL, CAVIN1, KLK8, WWC1, SCG5, RNASE3, S100A8, ASAP2, IRS2, ACOT13, CASP10, ALCAM, MYOF, CITED2, SLC38A2, AUH, SLPI, COBLL1, INHBA, EFNB2, ARPP19, FCER1A, SMAD1,
AKR1C2, SLC25A46, PDP1, RABGAP1L, COMT, CHMP6, HOXD3, TPD52L2, ATP7A, MGAM, TXNDC15, GLA, NXN, GSTT1, CLIC5, GNG11, YPEL5, CD36, PPP2CB, NUSAP1, S100P, CTBP2, SAR1B, PTER, TLK2,
LGR5, ALDH8A1, HOMER3, YAP1, TPSAB1, LRRC15, PAK1, GPRC5A, TNFSF10, ADI1, RHOD, DSP, WT1, EGR1, COMMD3, EAPP, CADM1, NOX4, SOX11, TACSTD2, SCGB1D2, CD40, TBC1D9, KRT7, CSTA,
UCHL3, RC3H2, KLK7, ZWINT, CX3CR1, CENPU, MDK, DUSP1, GPER1, SERPINE2, IDO1, ABCC4, MINPP1, AREG, GSTO1, ZNF165, AKR1C1, COG7, HBD, TM4SF1, KANK1, ADIPOQ, DNAJA3, FABP4, PLOD2,
PDCD6, PSMD14, ZMYM2, ATP6V1E1, STC1, COL11A1, LOX, TPD52L1, KLK6, ATP6V0E1, BEX4, PCNA, KRT17, SLC1A1, SH3BP4, CEACAM8, SERPINA1, HSPA1A, UCHL1, ALDH3A2, ZNF395, MAP7, ADAMTS1, BPI, CLEC2B,
ELANE, TNS3, PDGFC, KYNU, SORBS2, TSPAN12, KRT19, PCK1, SPTSSA, BASP1, SCGB2A1, FBXL5, EGFL6, CD55, AGO3, KLF9, LXN, INTS6, GPX3, SH3YL1, PDZK1, CA2, AZGP1, CHST15, STC2,
PTS, EDN1, CRISP3, HOXB2, PEA15, CXADR, OAZ3, CD86, UFD1, S100A9, HMGB2, LMBRD1, GLIPR1, PIK3CB, ATP6V1G1, SLCO4C1, NID2, CRIP2, ANPEP, PXDN, FPR1, SCGB2A2, ZNF91, CDH6, ASS1,
TMSB15A, CLC, BBOX1, HBP1, NVL, CAMP, KRT8, AKR1C3, STAM, VTCN1, SPINT2, FTH1, KRT18, IKZF1, RNASE2, SLC38A1, SLC17A3, TPBG, STOM, SLC30A5, QDPR, PERP, NR4A2, ITGB6, TNFRSF11B,
MNDA, EPCAM, CLGN, CFB, OSBPL10, CGRRF1, VBP1, TRAPPC3, AZU1, CREM, ADIRF, LAMTOR5, CKS2, LTF, ARHGAP29, VCAM1, DCTN6, PHACTR2, ANXA3, CP, LAPTM4B, POSTN

Down-regulated or lower (247):
FBXW7, ALDH5A1, HLA-DPB1, COL21A1, UBE2S, JPT1, MCOLN1, CKB, PIM1, STAT6, FCGBP, CD27, ALDH9A1, WDTC1, NRN1, CDC20, PWP1, VAMP1, ADORA2B, PROM1, TESC, ACTB, PCDH9, MAN1C1, CD99,
SLC35E3, REV3L, EEF1A2, TUBB2B, SUCLG2, ISLR, MKNK2, CD8A, ZC3HAV1, XAF1, SERPINA3, ABCC5, TRIM22, MAGEA3, HEATR1, ZMAT3, TTC39A, RBM38, PHLDA1, MGP, TNFRSF10B, NAP1L1, LAMB1, SPARCL1, TIMM9,
BAALC, HOXC6, SFTPB, IKBKE, ABHD2, SMTN, PRR7, NFATC3, MAGEA11, LTB, MATN2, A2M, APOD, HNRNPA1, MAGEA6, RNASET2, CD81, KRT20, CCL18, MUC5B, NKG7, HMG20A, TMEM255A, PID1, HPGD,
GLTP, SRPX, PTGER4, PTGFR, MEOX2, IFI44L, B4GALT6, NDRG4, GNPTAB, CD79A, KLF10, OAS3, NFKBIE, FGFR1, ARHGEF9, RHCG, IGFBP5, NTRK2, DPYSL3, PPP1CC, LIG1, SERPINF1, FADS2, PTCH1, SLC2A4RG,
COL18A1, GYPC, NCAN, VEGFA, ARHGAP6, RUNX3, AGRN, MOXD1, C7, IFI44, AP2A2, PCSK1, RNPS1, IL13RA2, RAMP1, CS, SERPINB4, CYP26B1, CACNB2, OSR2, PUDP, SORL1, KLK12, NPEPL1, FUS,
MYH11, TAF15, SH2B3, SRC, IMPDH2, PLS3, PEBP1, TCTA, IL1RAP, LPP, ISG15, GPM6B, IFI6, PLAC8, TP63, CXCL12, SERPINB9, DLD, PTX3, FAXDC2, SIRT3, LY6D, HOPX, CEACAM5, POU2AF1,
RELB, ANXA6, TFF3, LEFTY1, DES, KRT1, PAX5, TUBB2A, HEY1, PRKDC, FXYD6, SNAP25, RPIA, NCAM1, COL2A1, GSTA4, CLEC11A, IFITM1, CHL1, XPO7, SOBP, PSAT1, RGS10, GPSM2, SAMD4A,
PLCG1, BPIFA1, SERPINB3, ATP2A2, MX1, EGR2, CCN2, OAS2, LAMP3, ACTA2, MIA, SDC3, LCK, PLK1, IER5, ERP29, PLP1, LAPTM5, CCL5, SPAG16, RFTN1, PLTP, PALLD, CXCL14, COG2,
ELOVL2, LAMP1, HERC6, ATP5F1D, NRIP3, BCHE, IGFBP2, CHI3L2, KRT2, TLE1, NBPF10, TMCC2, KCNN2, NPM3, CHPT1, BCAS1, CD3D, ASCL1, MSX1, CHRDL1, LAMA2, EDNRB, PLA2G2A, MAGEA12, OLFM1,
PLN, TRIM28, NFIB, RFC5, LCP1, FBLN1, TNFAIP3, TACC1, SYNM, CIT, OAS1, HERC5, PTGDS, PRUNE2, FDXR, HNMT, REPIN1, CLCA1, MARCKSL1, LGALS1, LRP4, MARCKS

Set: COX7A1
